Organism: Mus musculus
Source: Enrichr library RNAseq Automatic GEO Signatures Mouse
Set type: genes differentially expressed between conditions of a GEO RNA-seq study

Up-regulated or higher (250):
1500009L16Rik, 2210418O10Rik, Acadsb, Acer3, Acsl4, Acvr2a, Adam10, Ahr, Akap19, Anapc10, Apold1, Ar, Arfgef1, Atp11c, AW551984, B3galt2, B3gat2, Bicd1, Brwd3, Cadm1, Calb2, Calcrl, Camta1, Ccdc148, Cd247,
Cd33, Cd47, Cdh19, Cdh2, Cdkl2, Celf2, Celf4, Cep170, Cep290, Cfap47, Cfap69, Chac2, Chl1, Clk4, Cnr1, Cpeb2, Cracd, Csmd3, Cstf3, Cxadr, Cxxc4, Cybrd1, D3Ertd751e, Dcaf12l1, Dcaf12l2,
Dcn, Dcx, Dennd4c, Dhx9, Dlk1, Dnm3, Dpyd, Eif5b, Elapor2, Erbb4, Erlec1, Fam120c, Fam13c, Fam199x, Fam76b, Far1, Fchsd2, Fem1c, Fgd4, Fhip1b, Foxg1, Fubp1, Gabra2, Gabrb1, Gm14308,
Gm14399, Gm14410, Gm15446, Gm15542, Gm16353, Gm16588, Gm20716, Gm20939, Gm3650, Gm38393, Gprin3, Greb1l, Gxylt1, Hcn1, Hells, Hnrnpa2b1, Hnrnpa3, Hnrnpll, Hook1, Htr2c, Ids, Rif1, Insr, Ints6, Ireb2,
Itga4, Itgbl1, Jun, Katnbl1, Kcnd3, Kcnj16, Kcnv1, Kctd12b, Kif2a, Lcor, Lcorl, Lmbrd2, Lnpep, Lrch2, Lrif1, Lrrcc1, Luc7l2, Map3k2, Marchf1, Megf11, Meioc, Hgf, Met, Mgat4c, Mob1b, Mospd2,
mt-Atp6, mt-Nd1, mt-Nd3, mt-Nd4, Mtcp1, Mtf2, Mthfsl, Naa15, Nabp1, Nbeal1, Ncoa7, Negr1, Nek1, Neto1, Nfat5, Npr3, Nr2f2, Nrg3, Nudt10, Nxph2, Onecut2, Oprk1, Ormdl2, Pak3, Pakap,
Pcdh19, Pde11a, Pde1a, Pgr, Pgrmc1, Phf14, Plagl1, Plcxd3, Plxnc1, Ppig, Ppp2r2a, Prkdc, Prokr2, Prpf39, Ptbp2, Ptprg, Qser1, R3hdm1, Rab3c, Rad51ap2, Rapgef6, Raph1, Rasa1, Rbbp6, Rbm15,
Rbm25, Rbm26, Rbm4b, Rc3h1, Rev3l, Rfx7, Rimklb, Rnf217, Rpgrip1l, Rps6ka6, Rpsa-ps2, Rspo3, Scai, Cd36, Scn9a, Sestd1, Setd5, Slc16a4, Gda, Slc25a36, Slc25a40, Slc30a1, Slc35a3, Slc5a3, Slco1a4,
Slit2, Slitrk2, Slitrk4, Socs2, Sox11, Sox9, Stk3, Me1, Tcp11l1, Tdrkh, Tenm1, Tex15, Tmed5, Tmem245, Tmem255a, Tmtc3, Tob1, Trhr, Trim24, Trim36, Tsc22d2, Tsga10, Ttc14, Tut4, Ube3a,
Ubqln2, Ubr3, Unc5c, Unc5d, Usp34, Uvssa, Vegfd, Vezt, Vldlr, Xkr4, Zbtb33, Zbtb44, Zdhhc21, Zfp160, Zfp40, Zfp65, Zfp738, Zfp781a, Zfp941, Zfp942, Zfp964, Zfp968, Zmat1, Znrf2

Down-regulated or lower (250):
Abcf1, Abcf2, Ablim3, Abr, Acin1, Adcy2, Adcy9, Akt2, Ankrd35, Apod, Arfgap2, Arhgap23, Arhgef2, Arhgef25, Asic1, Atp5pd, Bex3, Bhlhe40, Bod1, Brap, Brinp1, Bsdc1, Btbd6, Btbd9, Camk1g,
Camkk1, Carhsp1, Cbs, Cd2bp2, Cdr2l, Cemip, Cers2, Chmp1a, Chmp2a, Cnnm2, Cnot8, Cog4, Coro1a, Coro1b, Cplx3, Cpm, Cracdl, Crat, Crhr1, Csrp1, Ctnnbl1, Cys1, Cyth1, Daam2, Dcaf15,
Dcps, Ddost, Ddx39b, Desi1, Dgat2, Dgkz, Dnajb5, Dnm2, Dnttip1, Dph7, Ebp, Eepd1, Eif3d, Eif3f, Eif4a3, Fam131b, Fam53b, Fbxo10, Flii, Flna, Fndc5, Fxr2, G6pdx, Gabrd, Get3,
Gls2, Gm10123, Gm34583, Gm38356, Gm9830, Gmppb, Gpr17, Gpr62, Gpr68, Gprc5b, Grm2, Gsk3a, Gsn, Gstm5, Gstm7, H1f1, H2bc18, Hcfc1r1, Hcn3, Hjurp, Hmgxb3, Ifitm3, Ilrun, Inppl1, Ippk,
Itga7, Jdp2, Kalrn, Kcnab2, Kif13b, Kif1c, Kremen1, Ksr1, Lamp5, Lbh, Lct, Ldhb, Lgi3, Lgi4, Limd2, Limk2, Lims2, Lingo3, Lrrc10b, Fez1, Map3k4, Mapk14, Med15, Mgat4b, Mien1,
Mprip, Mrpl12, Mrps18a, Mrps7, Mrto4, Mta2, Mag, Myo9b, Napa, Nde1, Ndor1, Ndst2, Ndufb8, Ndufb9, Ndufv1, Nefh, Neurl4, Nherf1, Nmt1, Cnp, Ntsr2, Nudc, Ogdhl, Opalin, Orai2,
Pacs2, Paqr4, Pcgf1, Pcif1, Pcnx3, Pde1b, Pex5, Pfdn5, Phldb1, Pisd, Pllp, Pou6f1, Ppp1ca, Ppp1r11, Ppp1r13b, Ppp1r16b, Prcc, Mbp, Cap1, Psat1, Psma7, Psme2, Rack1, Rasd2, Rasgrf1,
Rcan1, Rgs8, Rit1, Rlbp1, Rnf167, Rph3a, Rpl21, Rpl24, Rpl27-ps3, Rpl3, Rpl36a-ps2, Rpl38, Rpl4, Rps11, Rps16, Rps27, Rps3a1, Rps6ka1, Rpsa, Rtcb, Rtkn, S100a16, Sap30bp, Scara3, Scn4b,
Sdhb, Sec14l1, Sec14l2, Sema7a, Septin4, Serpinf1, Serping1, Sipa1l2, Slc13a3, Slc30a3, Slc41a1, Slc45a1, Slc48a1, Slc6a13, Slc8a2, Smad3, Snrpb, Snta1, Snx11, Sod1, Sox10, Spata13, Spsb1, Sptb, Sptbn2,
Supt4a, Susd4, Syf2, Syndig1, Syt7, Taf10, Tmbim1, Trappc3, Trf, Trmt61a, Ttyh2, Txnip, Tyro3, Ube2g2, Ubl7, Ubtf, Urm1, Usf2, Vac14, Vps18, Wdr74, Wscd1, Zbtb40, Zfp821, Zhx2

Set: Aspects Meningeal Lymphatics Ageing GSE104182 1
Study: GSE104182
